# A549 FASUDIL 10UM 72H

Organism: Homo sapiens
Source: Enrichr library Sciplex Drug Perturbation Signatures 2025
Set type: genes differentially expressed after treatment with a drug or compound
Resource: https://jaspar.elixir.no/

Up-regulated or higher (500):
DECR1, FILIP1, ZNF532, SLC30A9, GGA2, TAPBP, EWSR1, STK39, PRPF40B, RYBP, FGD6, AP2B1, UBE2G1, TM4SF20, GPD2, ATP1B1, RNF19A, ZFHX3, SREBF1, RAPH1, LTBP4, CYB5B, ZHX2, BMPR2, CTCF,
GULP1, EPRS1, LRMDA, TRAM1, MLPH, KYNU, RASEF, TLE1, TMOD3, PPP1CB, KIAA0232, ALPK1, FUBP3, SRFBP1, CNNM2, ATE1, LARP4, DSTN, DDX42, AVL9, FAM177A1, BICD1, RBM47, IRAK2, SMYD4,
STAT3, TMC5, CREB1, SMAD2, TMEM117, MEF2A, ANXA4, ABCC3, MAPK6, CATSPERB, SEC31A, NUP98, TM4SF1, ARID1B, ZBTB35, CCDC91, NFIB, ST3GAL5, ITCH, DKK1, ITGAV, SLA2, PRKCSH, RMND5A, TOR1AIP2,
PTGS2, BMPR1A, RELB, EPHX1, UBL3, SLC12A2, PLD5, ERRFI1, LIMCH1, EZR, KRTAP11-1, SEC23A, CRTC3, UGGT2, FHIT, MTHFD1L, TP63, PHACTR4, MPZL1, TNRC18, ITSN2, SKIL, PTPRF, PLPP3, TET3,
RPL18, PANK2, TMC7, CDC16, LIMA1, NUP160, PGAP1, MON2, CPEB4, LTBP1, CAMK2N1, APP, OGA, FCHO2, NIPSNAP2, RTN4, ZNF33B, RAP1GAP2, SMAD3, GNB1, CDC42SE2, ADAM17, ACVR1, KMT5B, RIN2,
PBX1, BORCS5, NEDD9, CSNK1A1, ARIH1, ATP9A, RPL15, ERC2, CASK, PDXK, FOXO3, CAND1, METTL16, NPAS2, TOR1AIP1, LONRF2, PLPP1, QRICH1, USP40, PCDHB16, THSD4, THOC2, LDLRAD4, ABCC4, MYO9A,
FAR1, NOL10, HEATR5A, AXL, TMEM164, RICTOR, SEC63, NEB, SAMD4A, PDE7A, VMP1, SMAD6, ACTR2, AFF4, RBM39, EML4, RPL28, CP, DHRS3, LMBR1, SMG5, DENND5A, MIA3, RNF13, KCTD15,
UNC5D, WDFY2, EPS8, JMJD1C, TFPI, LRRK2, BCAS3, PTPN12, SCAMP5, TBL1XR1, XRN1, SINHCAF, ALDH3B1, UGP2, CAPZA1, SLC7A5, BMP6, ALCAM, KDM7A, EIF4G3, RNF145, DIPK1A, LPGAT1, MTHFD2, NRAS,
ST6GAL2, RC3H2, ITGA2, ABHD3, TTC17, RBM25, SRC, IL1R1, TGFBR1, MAP3K2, SESTD1, YAP1, SPRED1, SREBF2, KLF6, PLCB4, SOAT1, NCEH1, NOP53, SOX4, SLC27A2, ABCC1, MUC5B, ITFG1, ACYP2,
ALDH1A1, KIFC3, IER3, DNAJC22, ZFP36L1, NTN4, KIAA1549, IGFBP3, ESCO1, CNTNAP3, GCNT3, ELL2, KCMF1, HM13, TNPO3, BICC1, BMPR1B, ERCC1, MYO6, INPP4B, DYNC1LI2, SYNE1, RHPN2, HMGCS1, PIP5K1A,
NFAT5, CYP24A1, SBNO2, GPCPD1, AXIN1, SLK, RFX7, SNAP25, NR1D2, PLAUR, ESYT2, DCBLD2, PHLDB3, NRG1, LOXL2, CRIM1, KLF7, NUP88, MTUS1, GOSR1, FTCDNL1, PDK4, FN1, FBXL20, SNAP29,
AKR1B1, FMNL2, PHACTR2, SLC38A1, SLC35D2, DHX32, KDM2B, CTSL, EML2, RASSF3, TMEM245, ATXN3, XRN2, MKLN1, DUSP16, RPS3, ETV6, NR4A2, SH3RF2, LRP1B, TJP1, SEL1L3, WWP2, TRAPPC13, SERINC5,
TBC1D8, ETNK1, GNPTAB, BOD1L1, TSTD2, USP53, CBL, KSR1, STXBP5, VPS54, PDCD6IP, CYFIP1, DNAH14, LSM14A, AKT3, TSG101, VAC14, KLHL7, PCDH9, RPS4X, PIK3CB, FERMT2, KLF5, ARHGAP26, MYO1D,
NEK7, BABAM2, DGKE, PCNX4, DOCK5, ATXN2, BAIAP2L1, GRAMD1A, GPRIN3, GRB10, NINL, DENND10, SLC4A7, RALGAPA1, RPAIN, FRMD8, TOP3A, ARHGAP5, FEZ2, PSEN1, ZNF652, BICRAL, ZMYM5, PAQR5, NFE2L2,
RASA2, ACACB, ANXA11, SNX4, SLC20A2, ZMYND8, DNM1L, CYRIB, SUSD1, FNDC3A, PACSIN2, MFSD6, CFH, FAM168B, CNTN1, SPPL2A, SHLD1, CFDP1, PTPRJ, CNTNAP3B, SH3PXD2B, PITPNA, PLA2G4A, MICU2, GCC2,
MINDY2, GALNT15, CA12, TNS3, ITGA3, TPM4, DSCAM, CPLANE1, PCSK5, TSPAN14, ZFP64, GRAMD1B, ANKRD44, CDK12, FOXO1, CACNA1D, ARHGAP9, LIPH, TNFAIP8, POLR2A, GNAI1, EGFR, SFT2D2, PTPRK, MFHAS1,
IFT81, DIP2B, TACC1, SQLE, RABEP1, SAV1, TANC2, ZNF292, CUL3, PTEN, PPP1R12B, USO1, YWHAZ, RABEP2, FLVCR1, CDK19, ENSA, NR3C1, AQR, DGKH, HGD, ACBD6, SETBP1, MRPS27, CSTPP1,
SLC23A1, TGFBI, EIF4B, PTPRM, ITGB5, SH3KBP1, SLC5A11, SLF2, TTLL7, NBEA, TSPAN15, WAPL, PTER, TGM2, ATXN1, DIP2C, PAPPA, SOS1, SNX9, SPAG1, UNK, PEBP1, WWP1, ASPH, TPT1,
JADE1, ARHGEF28, KIF9, PRPF3, PDE8A, TMBIM6, ZYG11B, GKAP1, PLEKHA1, RHEB, TNFRSF21, HKDC1, GLG1, AOPEP, SUPT6H, PRDM4, UBR2, GMDS, FAM107B, PCED1B, ANK3, DNAAF9, SNRPA, CASP8, SLC16A1,
SEZ6L2, IQCB1, RABGAP1, UBAP2L, USP54, BCAT2, TP53, LPP, NT5DC3, VPS13A, PCMTD1, HIF1A, PIAS1, TAF1, TACC2, USP36, TMEM156, TTC39B, YBX3, OPTN, THSD7A, EGLN1, HIP1, LMCD1, GLB1

Down-regulated or lower (500):
ABCB7, ABCC2, ABI2, ACTG1, ACTN1, ACTN4, ADCY6, ADCY9, ADGRG6, AFG2A, AGR2, AHCY, AK1, AKAP10, AKAP13, AKR1B10, AKR1C1, AKR1C2, AKR1C3, ALDH3A1, ALG8, ANAPC11, ANKIB1, ANLN, ANP32A,
ANXA1, ANXA2, AP2A1, AP2M1, AP2S1, ARF4, ARHGAP21, ARHGAP24, ARID4A, ARID4B, ARMH3, ARRB1, ASAP1, ASPM, ATAD2, ATAD5, ATP1B3, ATRN, BAZ1B, BIRC6, BLTP3A, BPTF, BRCA1, BRD4, BRIP1,
BRWD1, BTBD7, CAMK2D, CBFB, CBX5, CCDC88A, CCND1, CCND3, CCNI, CD151, CD44, CDC42, CDC42BPA, CDCA2, CDK5RAP1, CDK6, CEACAM6, CELF1, CENPB, CENPE, CENPF, CENPP, CEP128, CEP192, CEP290,
CEP55, CEP97, CERS6, CHD4, CHD7, CHD9, CKAP5, CLASP1, CLASP2, CLIP1, CLU, CMC1, CMIP, CMSS1, COL27A1, COL4A4, COPZ1, CORO2A, COX6B1, COX8A, CPLX2, CSE1L, CTPS1, CTSD, CYBA,
DAPK1, DCAF6, DDX3X, DENND4C, DENND5B, DHDDS, DIAPH1, DIAPH3, DMTF1, DMXL2, DNAJC1, DNAJC5, DNASE1, DNMT3A, DOCK10, DSG2, DYM, ECE1, ECHDC1, EEA1, EEF1B2, EEF1D, EEF2K, EFNA5, EFTUD2,
EIF4G1, EIF4G2, EIF5AL1, EIF5B, ELF3, ENO1, EPB41L1, EPB41L2, EPS15, ERC1, ETF1, ETHE1, EXOC4, FAF2, FAM168A, FANCA, FANCI, FASN, FAT1, FBXO17, FDPS, FGD4, FGFR1, FIGN, FLNB,
FNBP1, FNDC3B, FOXP1, FTH1, FTL, FTO, FYCO1, GALNT10, GAPDH, GAREM1, GCLC, GCLM, GIGYF2, GLIS3, GNA13, GNPDA1, GON4L, GPATCH8, GPR39, GPRC5A, GPS2, GPX2, GRB2, GRIN2B, GSTP1,
GTF2I, GTF3C3, HACD2, HACD3, HDAC8, HDGF, HDLBP, HECW1, HMOX1, HNRNPA1, HNRNPA2B1, HNRNPLL, HNRNPM, HNRNPR, HNRNPU, HNRNPUL1, HS2ST1, HSP90AA1, HSP90AB1, HSP90B1, HSPD1, HSPG2, IGF1R, IL6ST, INTS2,
INVS, IQGAP1, JAK1, JUP, KANSL1, KATNBL1, KDELR1, KDM2A, KHDRBS1, KIF18B, KIF20B, KLHL22, KMT2A, KPNB1, KRT18, KRT19, KRT7, KRT8, KRT81, LARP1, LDHA, LDHB, LDLRAD3, LIMD1, LITAF,
LMNA, LMTK2, LOC112694756, MACF1, MAGT1, MAML3, MAP3K3, MAP4, MAP4K4, MARK2, MARK3, MAST4, MBD5, MBNL1, MCM10, MCM4, MCM7, MCU, MDM2, MDN1, MED13, MED13L, MEGF9, MELK, MGST1,
MGST3, MINK1, MIS18BP1, MISP, MKI67, MLEC, MLLT10, MLLT3, MORF4L2, MPG, MPP3, MRPL13, MRPS34, MRTFA, MSH2, MSRB3, MTA3, MTHFD1, MYO10, MYRF, MZT2A, MZT2B, NAA25, NAA38, NAP1L1,
NBEAL1, NCAPG2, NCOA7, NFATC2IP, NFATC3, NLK, NME7, NOP56, NPEPPS, NPM1, NQO1, NRF1, NRIP1, NSD2, NSRP1, NT5C2, NUDCD3, P4HB, PAFAH1B2, PARD3, PARK7, PBX3, PCNA, PCNX2, PCYOX1,
PDCD11, PDE10A, PDE3A, PDE4D, PDS5A, PDSS2, PEAK1, PFN1, PHF21A, PHGDH, PKM, PLEC, PLEKHA6, POLA1, POLDIP2, POLE, POLK, POM121C, POTEF, PPA2, PPIG, PPP1R12A, PPP3CA, PPP6R2, PPP6R3,
PRC1, PRDX1, PRKDC, PROC, PROCR, PRPF40A, PRR11, PRRC2B, PSMD7, PSMF1, PTGES3, PTGR1, PTMA, PTMS, PUM1, RAB10, RAB3GAP1, RAB8A, RABGAP1L, RAD23B, RAD51B, RANBP2, RBFOX3, RBM6, RBMS1,
RBMS2, RBMX, REXO2, RHBDD3, RNF149, RNF213, RNF216, ROCK2, RPH3AL, RPL19, RPL23A, RPL30, RPL38, RPL6, RPLP0, RPLP1, RPS16, RPS17, RPS2, RPS6KA3, RPS7, RRM1, RSF1, RTTN, S100A10,
SAFB, SANBR, SCAP, SCAPER, SCFD2, SCLT1, SDC1, SDHA, SEPTIN9, SFTPA2, SGCD, SGO2, SHANK2, SHARPIN, SHTN1, SIK3, SIL1, SIMC1, SIPA1L3, SLC1A5, SLC25A16, SLC35E1, SLC38A10, SLC3A2, SLC71A2,
SLC7A11, SLC7A7, SLC9A7, SLC9A8, SMG6, SMYD3, SND1, SNRPA1, SNRPB, SNTB2, SPC24, SPECC1, SPIDR, SPRED2, SPTLC2, SQSTM1, SRBD1, SRGAP1, SRRM2, SSH2, SSR4, ST7L, STAG2, STK24, STK32B,
STX16, SUCLG2, SUPT16H, SUPT3H, SVIL, SYNE2, SYT1, TAC4, TAF15, TAF3, TBC1D22A, TBC1D5, TCF12, TET2, THADA, TKT, TM4SF4, TM7SF3, TMEM65, TOM1L1, TOMM70, TOP2A, TOP6BL, TPD52L1, TPI1,
TPM3, TRA2A, TRERF1, TRIM5, TRIO, TRUB2, TUBA1B, TUBB, TUFM, TUT7, TXN2, TXNRD1, U2SURP, UBA6, UBAP2, UBC, UBE2I, UBE2K, UBE3D, UBL4A, UBR3, UBTF, UCK2, UGDH, UQCRH,
USP15, USP25, USP3, USP47, USP7, VDAC2, VEZT, VIM, VPS72, VPS8, VTI1A, WAC, WDFY3, WDR62, WWC1, WWOX, YWHAB, ZCCHC7, ZFAND3, ZFR, ZFYVE16, ZMYM2, ZNF146, ZNF518A, ZNRF3
